Organism: Homo sapiens
Source: Enrichr library LINCS L1000 Chem Pert Consensus Sigs
Set type: genes differentially expressed after treatment with a drug or compound
Resource: https://maayanlab.cloud/sigcom-lincs/#/Download

Up-regulated or higher (243):
ABCG2, ABLIM1, ACOT9, ACSBG1, ACTG2, ADAM28, ADGRL3, AHNAK, ALDH1L1, ALDH2, ANXA1, ANXA2, ANXA3, ANXA6, AQP1, AQP4, ARHGDIB, ATG3, ATP1A2, ATP2B4, ATP6V0E2, BAALC, BAG1, BASP1, BBOF1,
BBS1, BCLAF1, BEX1, BTG2, C3, CA2, CAP2, CAPNS1, CAST, CCDC170, CD14, CD200, CD44, CD59, CD99, CDC42, CDC50A, CDHR1, CDKN2C, CETN2, CHI3L1, CLIC4, CLU, CMPK1, CNN1,
COL4A5, COL4A6, CRELD2, CSF1R, CSK, CSRP1, CST3, CST6, CTSH, CX3CR1, CYBB, CYFIP1, CYP2J2, CYTL1, DAP, DMD, DNAJA3, DPYSL3, DTNA, EFHC1, EHD4, EIF2S3, EIF5A, ELANE, ELK3,
ELOVL5, EMP3, EPHA3, EPPK1, EPS8, ERAP1, ETNPPL, F3, FCGBP, FCGRT, FERMT2, FEZ1, FN1, FOCAD, FOXG1, FPGS, FUCA1, FXYD5, GANAB, GATM, GBP1, GCLC, GFAP, GLIPR1, GNAL,
GPC4, GPM6A, GPM6B, GPR88, GPRC5B, GRB7, HBB, HCK, HILPDA, HLF, HNMT, HOPX, HOXB7, HSPB8, HUWE1, IFNAR1, IFT57, IQCK, ITGA5, ITGAV, ITPR1, JADE3, JAK1, KCNMB1, KCNN3,
KCNN4, KIAA0753, KLHDC2, LCP1, LGI1, LMO2, LMO3, LMO4, LRIG1, LRRC37A3, LST1, LTF, LY75, MAN2A1, MAOB, MATN2, MECOM, MEIS2, METRN, MLLT3, MNDA, MNS1, MPO, MS4A12, MSMB,
MT3, MUC4, NCF2, NDRG2, NLGN4X, NMB, NME4, NPIPB3, NR1H3, NRGN, NUP43, OLFML2A, PAQR6, PCP4, PDAP1, PEA15, PHLPP1, PKP2, PLP1, PMP2, POLR2I, PON2, PPOX, PPP1R3C, PRPS1,
PTGDS, PUF60, QSOX1, RAP1B, RASL12, RBBP7, REEP1, RGL1, RNASE1, RNASE2, RNASET2, RPL36AL, RPS6KA1, RTN1, S100A10, S100A8, S100B, SCML1, SCRG1, SELENBP1, SELENOP, SH3BGRL, SLC15A2, SLC4A4, SMARCA1,
SNAP25, SNRNP25, SNRPA1, SNRPF, SORBS1, SORBS3, SORL1, SOX9, SPA17, SPARCL1, SPINK5, SPON1, SRGN, SRI, SSBP1, SSR3, STAB1, STUB1, SUV39H1, SYBU, SYNM, TAGLN2, TARBP1, TCEAL2, TENT5A,
TGFBI, TMEM231, TNFSF10, TOMM34, TRAF3IP2, TREM2, TRIP6, TTR, TUBB, TYROBP, UCHL1, WFDC2, WLS, WWTR1, YWHAB, ZIC1, ZNF395, ZYX

Down-regulated or lower (246):
SRD5A1, PDZK1IP1, CAMK2N1, AKR1C1, PCDH9, SLC19A2, MZB1, ALDH3A2, AGER, THBS2, PDLIM5, SLCO3A1, SNAI2, PTPN3, CRYAB, SLC7A1, RBM34, S100A14, TFF3, PLAAT3, GSE1, INHBA, S100A13, BGN, ASAH1,
MTA1, KL, CACNA2D2, MGAM, TNFRSF17, ID1, CDK8, HPRT1, PWWP3A, MAGEA3, LCK, SLC3A1, EHD3, SYNE1, SLC2A3, ST6GALNAC5, CYCS, HGF, PLEKHJ1, CALB1, GOT1, PCK2, CLCN4, ATP1B3, ACSL1,
MMP3, MYL1, IDI1, DMBT1, LGALS3BP, GULP1, CCL21, PDE4A, PLIN2, TRIB1, KDELR3, TNNT3, POU2AF1, LAP3, MME, ADH1B, LDB2, SEMA4D, FARP1, CXCL9, RAP1GAP2, POSTN, TPM3, FBXL12, ATP8A1,
TBX2, DFFB, P2RX5, MB, CEMIP, MFAP4, COLEC11, MYL2, HDAC9, LDB3, SCNN1A, LUM, FBLN5, SLC7A5, HOMER1, PFKM, CLEC2B, TRIB2, LAPTM4B, TCAP, LBH, FCN3, MLPH, ALDOB, EDN1,
OSBPL3, SEL1L3, IGFBP5, CD55, SPINT2, SLC1A1, CDC42EP3, ARG2, MYH2, SMAD7, CXCL12, NTS, ENO3, EFHD1, ZNF586, ADCY1, NBL1, MAGEA12, HOXC10, TNFRSF11B, SCGB2A2, VDR, KLHL41, HOXC6, ESRP1,
GRK5, PTGIS, PLXNA1, WT1, AEBP1, GGCT, FGF9, AMIGO2, PRKCZ, PTER, CCR2, SLC67A1, CHGB, XPOT, SPRY4, CD38, POLR1D, SH3YL1, ASS1, NOX4, ISG15, C7, SLCO4A1, ZMYM2, ADGRL2,
ACP5, ADGRF5, MARCO, RRAGD, NADK, CSRP3, SHC1, GCH1, FABP1, CAT, KRT23, KAZN, DLGAP4, PERP, MUC5B, IRS2, MYH10, SLC16A6, CRISPLD2, ZBED2, CLIC5, SPRY2, SQLE, ISG20, STAR,
KDM7A, DEFB1, IL13RA2, TFPI2, FSD1, CASP10, CD9, USP20, ACAA2, PCLO, ARHGEF7, NFASC, KLRK1, COL4A3, IL6, CYFIP2, KRT19, NFKBIB, STC1, LY96, CKM, TNNC1, GDF15, MYBPC2, EPCAM,
DPEP1, BSG, FAH, MRPL57, RNF144A, ASNS, GAS6, PRKCI, ANK2, MEAK7, DLC1, UPP1, ETV1, TTN, CAPN3, SPOCK2, MGP, DEPTOR, TNNC2, CCL20, AKR1C2, RNF167, MAF, ACTA1, GNA11,
NPEPL1, CHAC1, TPD52, C2CD5, CYTIP, CLIC3, ELAVL3, MFGE8, COXFA4, PDLIM3, KCNS3, INSIG1, TBC1D4, NNMT, SERPINA1, WIPI1, MYOZ2, DLK1, TNNI2, PDGFRA, PEG3

Gene set: Dithiothreitol
